CPC006 A375 6H-emetine dihydrochloride hydrate (74)-0.63
Homo sapiens, Enrichr library LINCS L1000 Chem Pert

Set type: genes differentially expressed after treatment with a drug or compound
Resource: https://clue.io/

Up-regulated or higher (91):
ACTL8 AKT1 ALDH7A1 AMDHD2 ANGPTL2 ANKRD10 ANXA4 AP2S1 APOO AQP1 ARHGEF3 ARRB2 ASMT ATP2C1 ATXN2L AURKA BAIAP2 BAP1 BCLAF1 BID C11orf71 CAPNS1 CARMIL1 CASP6 CCDC59
CCL25 CD244 CDC40 CDK11A CDKN1C CDKN2D CHD8 CHRNA3 CISD1 CKB CLN8 CYLD CYP3A43 CYP3A7 DNAH9 ECH1 EDNRB EHD2 EI24 EIF1AX EIF4EBP2 ELAC2 EZH2 FAIM FAM149B1
FAM153A FGF5 FGFR1 GALNS GK2 GMCL1 GPR137 GPSM3 GYG2 GYPA HDAC6 HDGFL3 HFE HLF HNF4G HSD17B11 HSF1 IVNS1ABP JPT2 KIF20A KIF5C LRPAP1 MBD3 NALF1 NR0B1
OPLAH P4HA2 PRAF2 PRCP RAD50 RAD9A RHOV SMNDC1 SPEN SYK TCERG1 TMCO1 UBE2C UTP14A XPO7 ZNF821

Down-regulated or lower (63):
- ABCF3 (ATP binding cassette subfamily F member 3)
- ABHD6 (abhydrolase domain containing 6, acylglycerol lipase)
- ADAM18 (ADAM metallopeptidase domain 18)
- ADO (2-aminoethanethiol dioxygenase)
- AFF1 (ALF transcription elongation factor 1)
- AGPAT2 (1-acylglycerol-3-phosphate O-acyltransferase 2)
- ANKRD12 (ankyrin repeat domain 12)
- ATF7IP (activating transcription factor 7 interacting protein)
- BABAM2 (BRISC and BRCA1 A complex member 2)
- BDH1 (3-hydroxybutyrate dehydrogenase 1)
- CD81 (CD81 molecule)
- CDHR1 (cadherin related family member 1)
- CHEK2 (checkpoint kinase 2)
- CLEC1B (C-type lectin domain family 1 member B)
- COPB2 (coat protein complex I subunit beta 2)
- CPA1 (carboxypeptidase A1)
- CPA2 (carboxypeptidase A2)
- CRTC3 (CREB regulated transcription coactivator 3)
- CRY2 (cryptochrome circadian regulator 2)
- CRYBG2 (crystallin beta-gamma domain containing 2)
- CSF2RA (colony stimulating factor 2 receptor subunit alpha)
- CTDP1 (CTD phosphatase 1)
- CYP2E1 (cytochrome P450 family 2 subfamily E member 1)
- DICER1 (dicer 1, ribonuclease III)
- DNAJB1 (DnaJ heat shock protein family (Hsp40) member B1)
- EDA (ectodysplasin A)
- EID1 (EP300 interacting inhibitor of differentiation 1)
- EML3 (EMAP like 3)
- EPHX2 (epoxide hydrolase 2)
- EPOR (erythropoietin receptor)
- ERG28 (ergosterol biosynthesis 28 homolog)
- FKBP1A (FKBP prolyl isomerase 1A)
- GABBR1 (gamma-aminobutyric acid type B receptor subunit 1)
- GABRR2 (gamma-aminobutyric acid type A receptor subunit rho2)
- GJA8 (gap junction protein alpha 8)
- GNAQ (G protein subunit alpha q)
- GSDME (gasdermin E)
- GZMK (granzyme K)
- H2BC8 (H2B clustered histone 8)
- HFE (homeostatic iron regulator)
- HSPH1 (heat shock protein family H (Hsp110) member 1)
- IGF2R (insulin like growth factor 2 receptor)
- IGHM (immunoglobulin heavy constant mu)
- KCNA3 (potassium voltage-gated channel subfamily A member 3)
- KCNK15 (potassium two pore domain channel subfamily K member 15)
- MELK (maternal embryonic leucine zipper kinase)
- NRXN2 (neurexin 2)
- NTRK2 (neurotrophic receptor tyrosine kinase 2)
- OLFML2B (olfactomedin like 2B)
- PKLR (pyruvate kinase L/R)
- PRR5 (proline rich 5)
- PTK2 (protein tyrosine kinase 2)
- PTK2B (protein tyrosine kinase 2 beta)
- PTPRJ (protein tyrosine phosphatase receptor type J)
- PUF60 (poly(U) binding splicing factor 60)
- REEP4 (receptor accessory protein 4)
- SQLE (squalene epoxidase)
- TADA3 (transcriptional adaptor 3)
- TIMM22 (translocase of inner mitochondrial membrane 22)
- TMEM258 (transmembrane protein 258)
- TRAP1 (TNF receptor associated protein 1)
- VCAN (versican)
- YBX3 (Y-box binding protein 3)
